Retinoids Rapid Hox Clusters GSE61590 2
Mus musculus, Enrichr library RNAseq Automatic GEO Signatures Mouse

Study: GSE61590
Set type: genes differentially expressed between conditions of a GEO RNA-seq study

Up-regulated or higher (250):
Adh5, Adk, Afg2a, Ak4, Akr1b1, Akr1e1, Aldh1a3, Anp32b, Arg1, Atp5mk, Aunip, BC002163, Bcat1, Bche, Brix1, C1qbp, Ca4, Cacybp, Ccdc107, Ccdc198, Ccdc86, Cenpk, Cenps, Cfdp1, Churc1,
Cnbp, Coq2, Cp, Csrp1, D3Ertd751e, Dars1, Dbi, Dcaf13, Ddx10, Ddx3x, Ddx52, Dera, Dkc1, Dnttip2, Eed, Eif1a, Eif2a, Eif2s1, Eif2s2, Eif3j1, Eif3m, Eloc, Eno1, Esf1, Exosc9,
Fam162a, Fbl, Fkbp3, Foxi2, Fst, Gapdh, Gcsh, Gemin6, Glt1d1, Cycs, Gm10154, GM10719, GM11168, Gm11645, Gm12070, Gm12901, Gm13456, Gm14226, Gm14648, Gm2956, Gm3005, Gm3164, Gm3194, Gm3468, Gm3488,
Gm3512, Gm3752, Gm5739, Gm5869, Gm5913, Gm6136, Gm6505, Gm6750, Gm6863, Gm8116, Gm8276, Gm8281, Gm9794, Gmnn, Gnl3, Gtpbp10, Gtpbp4, H1f1, H1f6, H2ac23, H2ac7, H2bc8, H2bc9, H3c3, H3c7,
H4c4, Hat1, Haus3, Hbb-bt, Hdac1, Hfm1, Hmgn2, Hmgn5, Hsp90aa1, Hspa4, Hspa8, Hspe1, Idi1, Impact, Irak1bp1, Kbtbd8, Kif20b, Kitl, Kpna2, Kpna2-ps, Krr1, Krt18, Ldha, Lin28a, Lin28b,
Lyar, Mad2l1, Magoh, Magohb, Metap2, Mix23, Mns1, Mphosph10, Mphosph6, Mpp7, Mrpl35, Msh2, Msmo1, Mtap, Mtif2, Mtr, Mtrex, Myo7a, Naa50, Nampt, Nap1l1, Ncapd2, Ncoa4, Ndufaf4, Nemf,
Nifk, Nip7, Nmd3, Noc2l, Noc3l, Nop58, Npm1, Npm3, Nr6a1, Nucleolin, Nudcd1, Nuf2, Nxpe2, Otud6b, Pals2, Pclaf, Pctp, Pfdn2, Pgk1, Plekha3, Pls3, Polr1f, Polr3g, Pop4, Ppat,
Ppih, Prap1, Prelid2, Prkn, Prpf40a, Prps2, Prtg, Psmc6, Raet1e, Rars1, Rida, Riok1, Rnaseh2b, Rnf17, Rnmt, RP23-413O13.1, RP23-74O12.8, Rpa3, Rpap2, Rpf2, Rpl21, Rpl26, Rpl34, Rpl35a, Rpl36al,
Rps24, Rps25-ps1, Rps28, Rps6ka6, Rragb, Rsl1d1, Sall4, Sdad1, Shcbp1, Slc16a1, Slc2a3, Snrpb2, Sp6, Srp9, Ssb, Stc2, Sumo1, Taf1d, Tagap, Tapbpl, Tceal8, Tdp2, Thyn1, Timcc, Timm10,
Timm8a1, Tipin, Tma16, Tmed5, Tomm70a, Trim71, Trmt10c, Trmt11, Trnt1, Trpm2, Tspan6, Ube2v2, Vamp3, Vamp7, Vcp, Wdr43, Wdr75, Wfikkn1, Ybx3, Zfp770, Zfp982, Zfp991, Zfp992, Znf41-ps, Zng1

Down-regulated or lower (250):
Abat, Abca1, Abtb2, Actr3-ps, Adamts10, Adamts7, Adgre1, Adgre5, Adgrg1, Akap6, Angptl2, Ankrd29, Apc2, Aplp1, Apom, Arhgap36, Atcay, Bcl11a, Bcl11b, Bmp1, C1qa, C1qtnf3, Cacna1h, Cadm3, Cadm4,
Cadps, Cbr1b, Ccnl2, Cdk5r1, Cdkn1c, Celf3, Celsr3, Chrnb2, Clcn6, Cntn2, Col6a3, Col8a2, Coro1a, Cpt1a, CR974586.6, Crat, Crispld2, Crlf1, Csf1r, Cspg4, Ctse, Cyp4f16, D430019H16Rik, Dmpk, Dner,
Dpysl3, Dpysl4, Dusp8, Dynlt1a, Elavl3, Elavl4, Eno1b, Enpp4, Epha3, Evi5l, F13a1, Fabp7, Fbln2, Fermt3, Fga, Fibin, Fstl5, Gabrg2, Gabrp, Gfra1, Gjb2, Glyctk, Gm10240, Gm10600, Gm11855,
Gm12345, Gm12586, Gm12804, GM13225, Gm13370, Gm13394, Gm13410, Gm15459, Gm15772, Gm18551, Gm18747, Gm18748, GM20425, Gm2163, Gm37201, Gm4742, Gm4875, Gm5575, Gm5576, Gm5835, Gm5855, Gm5898, Gm5946, Gm6352, Gm6510,
Gm6645, Gm6728, Gm6733, Gm6828, Gm6969, Gm6982, Gm7658, Gm7862, Gm8146, Gm8159, Gm8730, Gm8778, Gm9673, Gm9726, Gm9847, Gng3, Gpc2, Gpm6b, Gramd1a, Gria2, Grik3, Grina, Gstm7, H2ac8, H2af-ps2,
H2bc11, H2bc13, H3c10, H4c17, Hes6, Hspa12a, Id4, Ifi202b, Igfbpl1, Il11ra2, Il11ra3, Ina, Iqschfp, Islr2, Kcnk10, Kcnn1, Kcnq2, Kif5a, Kif5c, Klhl35, Krt5, Krt8-ps, Lrrc4b, Lzts1, Mab21l1,
Man2a2, Map1b, Map2, Map6, Mapk8ip2, Mfap4, Mfng, Mllt11, Moxd1, Mpeg1, Mrc1, Mrpl48-ps, Mthfr, Mturn, Mxd4, Myh3, Myt1, Myt1l, Ncam1, Ncan, Nckap1l, Ndrg4, Nefl, Nefm, Nfib,
Nhlh2, Nnat, Nrxn3, Nsg1, Oxct1, Pak3, Pde1c, Pf4, Pgpep1, Phf21b, Plek, Plg, Plp2rt, Plppr3, Plxna3, Pmel, Ppbp, Ppfia2, Rab3c, Ralgds, Rbfox1, Rbpj-ps3, Rgs4, Rnasel, Robo3,
RP23-179K7.3, RP24-78F23.1, Rps24-ps3, Rtl3, Rtl5, Rtn1, Rundc3a, Rxfp1, Scg2, Scg5, Scn3a, Scn3b, Scn9a, Scrn1, Sec61bl, Serpina6, Six5, Slc17a6, Slc22a17, Slc39a3, Slc4a3, Smarcc2, Snap91, Sncg, Sned1,
Srgap3, St18, Stmn2, Stmn3, Stmn4, Tbx15, Tbx2, Tle5, Tlr1, Tmem151b, Tmem200a, Tmem26, Tpm3-rs7, Trim34b, Tubb2b, Tubb3, Txnip, Ulk4, Vcp-rs, Vmn2r22, Wbp1, Wdr86, Wnt7b, Zfp429, Zfp986
